Organism: Homo sapiens
Source: Enrichr library RummaGEO DrugPerturbations 2025
Set type: genes differentially expressed after treatment with a drug or compound
Resource: https://rummageo.com/

Up-regulated or higher (1498):
AATF, ABCB10, ABCC3, ABCD3, ABCE1, ABCF2, ABHD10, ABL1, ACBD7, ACER3, ACOD1, ACOT7, ACP4, ACSS1, ACTG1, ACTL6A, ACTN4, ACTR3, ADAMTS6, ADAT2, ADCY1, ADSL, AFAP1, AFDN, AFG1L,
AFG2A, AFG3L2, AGK, AHCTF1, AHCY, AHSA1, AJUBA, AK1, AKAP12, AKAP5, AKIP1, ALCAM, ALDH1B1, ALDH1L2, ALG6, ALX4, AMOTL1, AMOTL2, ANAPC1, ANAPC15, ANAPC7, ANKLE1, ANKRD52, ANKRD54, ANLN,
ANO5, ANP32B, ANP32E, ANXA1, ANXA2, APAF1, APELA, APEX1, API5, APOBEC3B, APPL1, AQR, ARGLU1, ARHGAP1, ARHGAP11A, ARHGAP19, ARHGEF17, ARHGEF26, ARL3, ARL4A, ARL6IP1, ARMCX4, ARPC1A, ASCC2, ASCC3,
ASF1B, ASH2L, ASPM, ATAD2, ATAD2B, ATAD5, ATP13A4, ATP5F1A, ATP5F1B, ATP5F1C, ATP5MC1, ATP5MF, ATP5MG, ATP5MJ, ATP5PB, ATP5PO, ATP6V0A4, ATPSCKMT, ATXN10, AUNIP, AURKA, AURKB, AXL, BACE1, BANF1,
BARD1, BAZ1A, BAZ1B, BCAM, BCAS1, BCCIP, BCKDHB, BCS1L, BIRC5, BLCAP, BLM, BLOC1S2, BMAL2, BMP2K, BMP4, BMPER, BNC2, BOLA2-SMG1P6, BOLA3, BORA, BRD8, BRD9, BRDT, BRI3BP, BRIP1,
BRIX1, BTG4, BTN3A3, BUB1, BUB1B, BUB3, BZW2, C18orf54, C1QBP, C4orf46, C5, C5orf34, C5orf46, C9orf40, CACNA1D, CACNA2D1, CACYBP, CALHM5, CALM1, CALM2, CALM3, CAMK4, CAP1, CAPN2, CAPZA2,
CARD11, CARD8, CARS2, CASC3, CASP2, CASP6, CAVIN1, CBX1, CBX5, CCAR1, CCAR2, CCDC14, CCDC15, CCDC150, CCDC18, CCDC181, CCDC25, CCDC34, CCDC77, CCDC85C, CCDC88A, CCN2, CCNA2, CCNB1, CCNB2,
CCNE1, CCNE2, CCNF, CCNI, CCSAP, CCT2, CCT3, CCT5, CCT6A, CCT7, CCT8, CDC123, CDC20, CDC23, CDC45, CDC7, CDCA2, CDCA3, CDCA5, CDCA7L, CDCA8, CDH13, CDK1, CDK2, CDK5RAP1,
CDK5RAP2, CDKN2C, CDKN3, CENPA, CENPE, CENPF, CENPH, CENPI, CENPL, CENPO, CENPP, CENPQ, CENPU, CENPV, CENPW, CEP112, CEP128, CEP135, CEP152, CEP192, CEP20, CEP250, CEP55, CEP57L1, CEP72,
CEP78, CEP85, CEP89, CERS2, CFAP58, CHAC2, CHAF1B, CHCHD3, CHD1L, CHD4, CHEK1, CHML, CHORDC1, CIAO1, CIBAR1, CIP2A, CKAP2, CKAP2L, CKAP5, CKS1B, CLASP2, CLN6, CLNS1A, CLPTM1L, CLSPN,
CLTCL1, CMC2, CNN2, CNN3, CNTRL, CNTROB, COA1, COA4, COG4, COL18A1, COL25A1, COLEC12, COMMD1, COMMD10, COPS2, COPS3, COPS4, COPS6, COPZ1, COQ2, CORO1A, CORO1C, COX20, CPA4, CPAP,
CPB2, CPED1, CPSF3, CPSF6, CPSF7, CRLF1, CRTAP, CRY1, CS, CSE1L, CSPP1, CSTF2, CSTF2T, CTCF, CTNNAL1, CTNNBL1, CTPS1, CTR9, CTSC, CUL1, CWC15, CYB5B, CYP39A1, CYP3A43, CYRIB,
DAB2, DARS1, DARS2, DAZAP1, DBF4, DBR1, DCK, DCLRE1B, DCPS, DCTN3, DDAH1, DDX18, DDX23, DDX27, DDX39B, DDX47, DDX50, DDX56, DEK, DENR, DEPDC1, DEPDC1B, DESI2, DGCR8, DHDDS,
DHFR, DHODH, DHTKD1, DHX15, DHX16, DHX33, DHX9, DIAPH1, DIAPH3, DIMT1, DKC1, DLGAP5, DLST, DNA2, DNAJC11, DNAJC5, DNAJC6, DNAJC8, DNAJC9, DNM1L, DNMT1, DOCK7, DONSON, DPY19L1, DPYD,
DROSHA, DRP2, DSCC1, DTYMK, DUT, DYNC1I2, DYNLL1, DYNLT1, DZIP3, E2F4, E2F8, EARS2, EBNA1BP2, ECI2, ECT2, EDN1, EDRF1, EED, EEF1B2, EFCAB11, EFEMP1, EGFR, EHD4, EIF1AX, EIF2AK1,
EIF2AK4, EIF2B1, EIF2B3, EIF2B5, EIF2S1, EIF3B, EIF3C, EIF3D, EIF3M, EIF4A1, EIF4A3, EIF4E, EIF4G1, EIF4G2, EIF4H, EIF5AL1, EIF6, ELAC2, ELAPOR2, ELAVL1, ELL2, ELOC, ELP4, EME1, ENAH,
ENC1, ENO1, EPB41L2, EPHA2, EPS8, ERAL1, ERCC2, ERCC3, ERCC6L, ERI1, ERI2, ERLIN1, ESCO2, ESD, ESPL1, EWSR1, EXO1, EXOG, EXOSC10, EXOSC2, EXOSC3, EXOSC9, EXT2, EZH2, EZR,
FAABTP, FAF1, FAIM, FAM111A, FAM111B, FAM120A, FAM204A, FAM216A, FAM228A, FAN1, FANCA, FANCD2, FANCE, FANCG, FANCI, FANCM, FARSB, FASTKD2, FBL, FBLN5, FBN2, FBXO40, FBXO43, FBXO5, FERRY3,
FGF14, FIGNL1, FIRRM, FKBP1A, FKBP4, FKBPL, FLG, FLNB, FOXF2, FOXM1, FRMD3, FSBP, FSTL3, FTSJ3, FUBP1, FUNDC2, FUS, FUT8, G2E3, GAPDH, GBP1, GDI1, GEMIN2, GEMIN5, GEMIN6,
GEN1, GGCT, GGH, GINS1, GINS2, GINS3, GINS4, GLIPR1, GLIPR2, GLIS3, GLRB, GLRX3, GLYR1, GNAI3, GNB1, GNG2, GNPDA1, GOLM1, GOT2, GPATCH4, GPR39, GPRASP2, GPRIN2, GPSM2, GRID1,
GRK6, GRPEL1, GSTCD, GTF2A2, GTF3A, GTPBP4, GTSE1, GUSB, GXYLT2, H2AZ2, H2BC9, H3C7, HACD3, HADH, HARS1, HASPIN, HAUS1, HAUS3, HAUS8, HDAC2, HDGF, HEATR3, HELLS, HIF1A, HIRIP3,
HIVEP3, HJURP, HLTF, HMGB1, HMGB2, HMGB3, HMGN1, HMGN2, HMGN3, HMGN5, HMMR, HNRNPA0, HNRNPA1, HNRNPA1L3, HNRNPA2B1, HNRNPA3, HNRNPAB, HNRNPC, HNRNPD, HNRNPH1, HNRNPH3, HNRNPK, HNRNPL, HNRNPLL, HNRNPM,
HNRNPR, HNRNPU, HNRNPUL1, HNRNPUL2, HOATZ, HOMER1, HOXD13, HP1BP3, HPX, HROB, HSD17B10, HSP90AA1, HSP90AB1, HSPA4L, HSPA8, HSPE1, HSPH1, HUNK, HYI, ICMT, IDH3B, IFT122, IFT81, IGFBP6, IL12B,
IL7R, ILF2, ILF3, ILK, IMMT, IMP4, IMPDH2, INAVA, INCENP, INHBB, IPO11, IPO4, IPO5, IPO9, IPPK, ITGAE, ITGB1BP1, ITGB3BP, ITIH3, ITPR2, ITSN1, JADE3, JPT1, KARS1, KATNBL1,
KAZN, KBTBD8, KDM1A, KHDRBS1, KIAA0586, KIF11, KIF14, KIF15, KIF18B, KIF20A, KIF20B, KIF22, KIF23, KIF24, KIF2A, KIF4A, KIFC1, KLF10, KLHL23, KLHL42, KNL1, KNSTRN, KNTC1, KPNA2, KPNB1,
KRT80, L2HGDH, L3MBTL2, LACTB, LAMB1, LAMP5, LARS2, LAS1L, LBR, LDHA, LDHB, LDHD, LDLR, LFNG, LGALS1, LHFPL6, LIMA1, LIMCH1, LIN9, LIX1L, LMNB1, LMNB2, LOC102724023, LOC102724428, LOXL4,
LPL, LRIG1, LRPPRC, LRR1, LRRC40, LRRCC1, LRRFIP2, LSM14A, LSM2, LSM4, LSM5, LTV1, LUC7L3, LY6G5B, LYAR, LYPD1, MACROH2A1, MAD2L1, MAGI3, MAGOHB, MAP3K4, MAP7D3, MAPDA, MAPK14, MAPKBP1,
MAPRE1, MARCKS, MBLAC2, MBNL1, MCM10, MCM3, MCM4, MCM6, MCM8, MCU, MDC1, MDFIC, MDH2, MEAF6, MECOM, MED12, MED24, MELK, METAP1, METAP2, METRN, METTL1, METTL3, MFN2, MGME1,
MICB, MICOS10, MIS18A, MITF, MIX23, MKI67, MLH1, MLLT11, MLXIPL, MMS22L, MNAT1, MND1, MNS1, MPHOSPH6, MPHOSPH9, MRAS, MRE11, MRM2, MRPL1, MRPL11, MRPL13, MRPL15, MRPL16, MRPL18, MRPL19,
MRPL20, MRPL24, MRPL3, MRPL32, MRPL35, MRPL37, MRPL40, MRPL42, MRPL47, MRPL51, MRPL58, MRPL9, MRPS17, MRPS18C, MRPS22, MRPS27, MRPS31, MRPS35, MRPS5, MRPS9, MRTFA, MRTO4, MSANTD2, MSH2, MSH5,
MSH6, MSRB3, MTA2, MTBP, MTERF3, MTF2, MTFMT, MTFR2, MTHFD1, MTMR7, MTOR, MTRR, MUS81, MXRA7, MYADM, MYBL1, MYBL2, MYCBP, MYH9, MYL12A, MYL12B, MYL6, MYLK2, MYO19, MYO1B,
MYOF, MZT1, NAA15, NABP1, NAP1L4, NAT10, NAV2, NCAPD2, NCAPG, NCAPG2, NCAPH, NCOR2, NDC1, NDC80, NDUFA6, NDUFA9, NDUFAF5, NDUFAF8, NDUFB3, NDUFB4, NDUFS6, NEDD1, NEFL, NEIL3, NEK2,
NEK4, NEK6, NELFCD, NEMP1, NES, NETO2, NF2, NGDN, NHP2, NID1, NIFK, NIP7, NIPSNAP2, NLN, NME1, NMT2, NMU, NOB1, NOC2L, NOC3L, NOL11, NOL6, NOLC1, NOM1, NONO,
NOP14, NOP16, NOP2, NOP56, NOP58, NOPCHAP1, NPAS4, NPM1, NPR2, NPY4R2, NSD2, NTAQ1, NUAK2, NUCKS1, NUDC, NUDT15, NUDT19, NUDT21, NUF2, NUFIP1, NUP107, NUP133, NUP155, NUP160, NUP188,
NUP205, NUP35, NUP37, NUP43, NUP54, NUP85, NUP93, NUP98, NUSAP1, NVL, NXN, NXPH2, OARD1, ODF2, OLA1, OPN3, OSBPL5, OSGEPL1, OTULINL, OXA1L, OXCT1, OXGR1, PA2G4, PADI2, PAICS,
PAK1IP1, PALS1, PAQR5, PARD3B, PARK7, PARP1, PARP2, PARPBP, PAWR, PBK, PCBP2, PCDH18, PCLAF, PCNA, PCNP, PDCD11, PDCD2, PDCD5, PDCD7, PDCL3, PDE7A, PDGFB, PDGFD, PDHA1, PDLIM1,
PDLIM5, PDS5B, PDSS1, PEG10, PFKP, PFN1, PGAM4, PGAM5, PGBD1, PGK1, PHAX, PHB2, PHF10, PHF19, PHF6, PIF1, PIGK, PIK3R3, PIMREG, PIN4, PINX1, PIP5K1A, PITRM1, PITX2, PKN2,
PKN3, PKP3, PKP4, PLAU, PLCXD1, PLGRKT, PLK1, PLK4, PLP2, PLXNA4, PM20D2, PMF1-BGLAP, PNN, PNPLA5, POC1A, POC5, POFUT1, POLA1, POLA2, POLDIP2, POLDIP3, POLE, POLE2, POLE3, POLH,
POLK, POLR1A, POLR1B, POLR1E, POLR1G, POLR2D, POLR3K, POMZP3, PORCN, POTEF, PPA1, PPFIA2, PPIA, PPIH, PPIL1, PPM1G, PPME1, PPP1CC, PPP1R13L, PPP1R14B, PPP1R8, PPP2CA, PPP2R1B, PPP2R5D, PPP3CA,
PPP3CB, PPP4R1, PPP4R3A, PQBP1, PRC1, PRDX1, PRDX3, PRDX5, PRELID1, PRIM1, PRIM2, PRKACB, PRKAG2, PRKAR2A, PRKD1, PRKDC, PRKG1, PRKRA, PRMT1, PRMT5, PRNP, PRORP, PRPF19, PRPF38A, PRPF38B,
PRPF4, PRPF40A, PRPF8, PRPS1L1, PRPS2, PRR11, PRSS23, PSMA2, PSMB3, PSMB6, PSMC3, PSMC3IP, PSMC5, PSMC6, PSMD2, PSMD4, PSMD5, PSMD6, PSME3, PSMG1, PSMG2, PSRC1, PTCD3, PTDSS1, PTGES3,
PTGR1, PTMA, PTPN1, PTPRA, PTPRQ, PTTG1, PTTG1IP, PUM3, PWP1, PXMP2, PYDC1, PYGL, PYGM, QTRT2, RAB11FIP1, RAB33B, RAB8A, RABEPK, RACGAP1, RAD21, RAD51, RAD51AP1, RAD54B, RAD54L, RAN,
RANBP1, RANGAP1, RBBP7, RBBP8, RBL1, RBM17, RBM22, RBM24, RBM25, RBM28, RBM3, RBM45, RBM8A, RBMS2, RBMS3, RBMX, RBPMS, RBX1, RCC1, RCCD1, RCOR1, RECK, REXO5, RFC2, RFC3,
RFC4, RFC5, RFT1, RHEB, RHOA, RIOK1, RIOX2, RIPOR2, RLIG1, RMDN1, RMDN3, RMI1, RNASE1, RNASE3, RNASE7, RNASEH1, RNASEH2A, RNASEH2B, RNF121, RNF34, RNGTT, RNPS1, RPA3, RPF1, RPIA,
RPL10A, RPL12, RPL14, RPL21, RPL22, RPL22L1, RPL26L1, RPL3, RPL32, RPL35, RPL38, RPL39, RPL41, RPL7, RPL7A, RPL7L1, RPP30, RPP40, RPS18, RPS2, RPS23, RPS24, RPS26, RPS4X, RPS7,
RPSA, RPUSD4, RRM1, RRM2, RRP8, RRP9, RRS1, RSBN1L, RSL24D1, RSRC2, RSU1, RTF1, RTKN2, RTTN, RUMY1, RUMY2, RUMY3, RUMY4, RUNDC3B, RUNX3, RUVBL1, RWDD1, RWDD4, RXYLT1, RYR3,
S100A10, S100A2, SAAL1, SACK1D, SAE1, SAP30, SAPCD2, SASS6, SCFD2, SCML2, SCO1, SDHB, SEH1L, SEMA3A, SENP1, SEPHS1, SEPTIN2, SEPTIN7, SERBP1, SERPINB2, SET, SETD3, SF3A1, SF3A3, SF3B2,
SF3B3, SFXN1, SFXN2, SFXN4, SGCB, SGO1, SGO2, SHCBP1, SHMT1, SHPK, SIGMAR1, SKA1, SKA2, SKA3, SKP1, SLBP, SLC13A1, SLC19A1, SLC25A15, SLC25A17, SLC25A21, SLC25A3, SLC25A4, SLC25A43, SLC26A3,
SLC35F2, SLC38A4, SLC43A3, SLC46A3, SLIRP, SLX4, SMAP2, SMC1A, SMC3, SMC4, SMC6, SMIM29, SMN2, SMTN, SMU1, SMURF2, SMYD2, SNAPC1, SNRNP200, SNRNP25, SNRNP40, SNRPA, SNRPA1, SNRPD2, SNRPD3,
SNRPE, SNRPF, SNRPG, SNX5, SOD1, SORD, SOX11, SPAG17, SPAG5, SPC24, SPC25, SPDL1, SPIN4, SPNS1, SRF, SRMS, SRP68, SRPK1, SRRM1, SRSF1, SRSF10, SRSF2, SRSF3, SRSF7, SSBP2,
SSRP1, ST3GAL5, STARD7, STIL, STIP1, STK38, STMN1, STOML2, STRIP2, STX2, STXBP6, SUB1, SUCLG1, SUCLG2, SUGP2, SUGT1, SULF2, SUMO2, SUN2, SUPT16H, SUV39H1, SUV39H2, SVEP1, SYNCRIP, SYT15,
TAB2, TAC4, TACC3, TAF15, TAF4, TAF5, TAF9B, TAGLN2, TAMM41, TARDBP, TBC1D31, TBCE, TBP, TCERG1, TCF19, TCOF1, TCP1, TDP1, TEAD4, TENM3, TENT4A, TERF2, TET1, TEX261, TFAM,
TFAP2C, TFDP1, TGFB1I1, TGFBRAP1, TGIF2, THEM4, THNSL1, THOC7, TIAL1, TICRR, TIMCC, TIMELESS, TIMM10, TIMM21, TIMM22, TIMM23, TIMM50, TIPE1, TJP2, TLN1, TMEM106C, TMEM14B, TMEM176A, TMEM176B, TMEM177,
TMEM237, TMEM45A, TMPO, TMPRSS4, TMT1A, TMX2, TNS3, TOMM20, TOMM22, TOMM40, TOMM5, TOMM70, TOP2A, TOP3A, TOPBP1, TPI1, TPM1, TPM3, TPM4, TPR, TPX2, TRA2A, TRA2B, TRAIP, TRAM2,
TRAP1, TRAPPC11, TRDMT1, TRIM28, TRIM59, TRIOBP, TRIP13, TRIT1, TRMT44, TRMU, TRUB1, TSLIG3B, TSPAN2, TSR1, TTC27, TTF2, TTK, TTL, TTLL4, TUBA1B, TUBA1C, TUBA4A, TUBB, TUBB2A, TUBB4B,
TUBB6, TUBD1, TUBG1, TUBGCP3, TUBGCP4, TUBGCP5, TUFM, TXN2, TXNDC17, TXNRD2, TYMS, TYRP1, U2AF1, UACA, UBE2A, UBE2C, UBE2D2, UBE2G2, UBE2I, UBE2M, UBE2N, UBE2S, UBE2T, UBE3C, UBIAD1,
UBP1, UBR7, UBTF, UCHL5, UCN2, UFD1, UGP2, UHRF1, UHRF2, UPF3A, UQCRB, UQCRC1, UQCRH, URB1, URB2, USP13, USP32, USP43, USP48, USP5, USP7, UTP14A, UTP20, UTP4, UTP6,
UXT, VANGL1, VAPA, VARS1, VBP1, VCAM1, VCF2, VCL, VDAC1, VDAC2, VDAC3, VGLL3, VIM, VKORC1L1, VPS29, VPS45, VPS72, VRK1, VSIR, WDHD1, WDR1, WDR3, WDR4, WDR46, WDR5,
WDR62, WDR74, WDR76, WDR77, WWC1, WWC2, XPO1, XPO6, XRCC1, XRCC2, XRCC5, XRCC6, XRN2, YBX1, YWHAE, YWHAH, YWHAQ, ZC3H14, ZC3H8, ZCCHC4, ZDHHC20, ZFR, ZGRF1, ZNF107, ZNF177,
ZNF195, ZNF207, ZNF22, ZNF311, ZNF326, ZNF519, ZNF583, ZNF681, ZNF682, ZNF695, ZNF714, ZNF718, ZNF738, ZNF789, ZNF85, ZNF850, ZNHIT6, ZRANB2, ZRANB3, ZW10, ZWILCH, ZWINT, ZYX

Down-regulated or lower (1074):
ACBD3, CHGB, UNC13A, STXBP1, GPR37, SLC9D1, TMEM219, SLC35H1, VXN, YIPF2, RNF185, HEXA, COL21A1, ACTN3, ICAM1, PRXL2A, CDR2L, FBXO10, ATF3, NBPF15, DNASE2, RORA, TMEM127, TBL2, MBD5,
SND1, GCC1, BNIP3L, HMGCR, TNFRSF21, RNF11, EXTL3, TRPS1, MAFG, CUL7, RAB3IL1, CTBS, TNFRSF10A, RTL8A, IDUA, GAB2, MT2A, COL11A2, NAT9, SLC2A10, MUC12, PTPRH, EEIG1, VPS26C, RNF146,
AZIN2, EPC1, SLC10A6, TRPC1, TTC3, INSIG1, PDCD4, PIGL, CCDC78, TM9SF2, SIAH1, NFKBIE, BHLHE40, HMCN2, TRIM74, TMBIM1, MMP12, QPCTL, ZNF19, NAIP, MEX3B, COL9A2, ARHGAP12, PCDHGB7, IGFBP2,
RABGEF1, RNF44, FBXO38, SH2D5, FGFBP2, MAP3K10, KLHDC7B, BTBD9, BTN3A2, CDKN1B, KDM6B, P3H3, DYNLT3, PCSK9, PANX2, HELZ2, SECISBP2L, GDF15, GOLGA3, TMEM35B, MXRA8, SULT1C4, RECQL5, FAM91A1, TGFBR3,
TBX3, TCEAL9, MOGS, BLVRB, ATOSB, SPIRE2, THEMIS2, PNRC1, MAP3K3, PHF21A, SPAG9, WASHC2A, MAP3K9, SARAF, SUPT7L, PALM, LMF1, GORASP2, DNAJC22, SNRK, RTN2, TICAM1, PAIP2, ZNF140, FADS2,
MOSPD2, JMY, ARHGEF3, TMEM51, DNAJC12, CYBA, DYNC2LI1, CHD6, DOK1, SHFL, MAGED1, PDK3, DNAH8, RNF215, SLC16A13, CLN8, ARL15, SLC39A11, CNTNAP4, GLYATL2, ZFTRAF1, TMEM184B, YPEL2, TM9SF1, EIF2AK3,
PRB2, ITGA6, SLC39A7, EVI5, RNF157, BET1L, NDST3, NUCB2, SQSTM1, GRN, ACSS2, B4GALT5, ALG2, RSAD1, B3GALT4, JTB, DOCK4, FOXL2, UGCG, SOCS2, NR1H2, ISG20, FRRS1, GRINA, ITIH6,
OSCAR, IL1R1, GPR84, ARHGAP24, MINPP1, ESYT2, SLC22A23, ATP6V0E1, FLCN, SLC14A1, TRIM11, PDIA5, RNF19B, VIPR2, MAU2, RBMX, ABCC5, NPC1, LCK, CD164, TMEM59, SNUPN, TRIM26, FGF13, CREB5,
ADPRM, DTX3, DAZAP2, KIAA1549, SLC6A15, RNF13, SV2A, SCAMP4, ANKRA2, MZF1, RAB7A, HIP1R, AMDHD2, OCLN, PLEKHG1, SOWAHC, NRBF2, NTRK2, DHX40, DNAJC18, AKR1B10, NPW, RRAGC, SLCO1B3, SLC30A6,
M6PR, IDE, FOXN3, SELENOS, TBC1D4, OAZ3, PPARA, TP53, HMGXB3, BAZ2B, RENBP, KDELR3, CCSER2, ZFP36, SEC61A1, PCCA, SEPHS2, VPS37D, IGBP1, GALNS, RCAN2, CLIP2, SERINC2, PLPP5, VPS18,
ADGRL2, CA13, AP5Z1, RBM33, DCAF6, PHYH, MUSK, MAX, PTPN4, APOC1, TIGD6, TMEM140, GALK2, GTPBP2, RABGGTA, SLC9A8, ABHD4, FBXO33, STARD3, DCUN1D1, FBXL20, TMPRSS9, KLHL2, PCSK4, DUSP3,
KLF4, NIT1, MSI2, MAP2K6, ZDHHC14, TOPORS, TUT4, KLHL24, LPIN1, HDAC5, ZNF513, IFI35, CLCF1, SUSD6, LAMP1, MBD6, HTR7, ZNF516, ERP29, RASD1, BTN3A3, TMEM150A, OPHN1, ELFN1, MOAP1,
FLT3LG, PIK3IP1, PCDHGB1, CYREN, TXNDC15, HSD17B4, SERPINI1, SCD, WIPI1, SLPI, FOXO3, SLC38A7, SYT1, GMPPA, SH3PXD2A, ZNF395, CSTB, BBLN, FAM53C, ARMCX6, LGALS3BP, PLA2G4C, MANSC1, UBE2H, PIP4P1,
TMEM63B, RAB4B, TRIM73, SPSB1, SOCS6, ANKMY1, TVP23C-CDRT4, INPP5A, IRF2BPL, SNX33, JADE2, CD63, CERT1, BDH2, ASB7, SLC15A3, KLHL36, SDCBP, SNAPC5, FBXO42, EVA1B, DNPEP, ATG101, FLRT1, NUMB,
HSD17B11, B3GNT9, ABHD2, GRIA1, PDXK, DERL3, SCAND1, ABHD17C, GMEB2, ANKS1A, ZNF707, RNASE4, RAB29, RETREG3, FAM171B, ANG, TCEAL6, ATP6V1C1, LMO2, YIPF5, NOG, TMEM135, CNOT12, ABTB1, MMP24OS,
CTDSP2, PRICKLE3, HLA-C, KIAA1671, PCMTD1, RHOQ, PDPR, DDIT3, SPRY4, CPB1, DHCR7, GOLGB1, WBP2, SLC38A9, VANGL2, CDC42EP5, WASL, PSMB10, ZBTB7B, RHOH, GAA, SRXN1, LGMN, SYVN1, GABARAPL1,
COPZ2, METAP2, MSMO1, CXCL11, OSBPL2, TNFRSF14, ADM2, WDR26, SMIM10L1, OCEL1, WBP1, GHDC, ZG16B, SFT2D2, ATP6V1E1, GPR108, TLE1, IFNGR2, KLRF1, SLC27A5, REEP2, KIFC2, TMEM60, SLC34A3, KREMEN1,
TRIM39, SCARF1, GARIN1A, ATP6V0A1, HCST, NCKAP5L, ETNK1, NFKBIB, BSCL2, CCDC40, PTGS2, CNIH3, ZBTB34, RNF103, LRRC49, PLEKHM1, TRANK1, CETN2, NBPF12, TSPYL2, ZSWIM4, GPR150, SLC48A1, PLA2G4A, CD46,
WDR81, ADAM17, ZNF425, MEF2D, PLXNC1, FREM1, DNALI1, PIP4P2, C1QTNF12, SECISBP2, ABHD6, TNIP1, SNN, JUN, MRNIP, FAM117B, LDLR, PAPSS2, RNFT1, MEIS3, KANSL1L, WDR45, SWT1, THTPA, GBA1,
PHLDA1, ZNF212, FDPS, AAMDC, ASXL3, SLC25A23, NHLRC4, YIPF4, FNDC11, NTAN1, LMBRD1, CCDC9, PRICKLE4, CPQ, SLC27A1, IL17RA, ORAI3, HSPBAP1, GNB5, DYM, SLC4A11, ICAM5, LRP12, CD8B2, IQSEC2,
C5AR1, BRD4, BUB1B-PAK6, POLR2G, CFAP69, SQLE, CTSO, PCDHGA10, TBC1D17, CDHR2, NPC2, CBR1, SLC49A4, EEF1AKMT3, CDH5, DEPTOR, CCDC71L, TLCD2, ANXA11, CD300LD, ANGPTL4, OSBPL10, PRRG1, CCDC154, OPTN,
ST14, PHF1, PRKD2, ZNF805, MEX3C, OPLAH, CMIP, NBR1, GNAS, PLD3, DNAH14, TCAP, GPHRB, CALCOCO1, GLCCI1, MAGIX, PELI3, PLCH1, LGALS9C, RNMT, RGS9BP, RING1, NAGLU, MTHFR, DNAH7,
ZNF710, BGLAP, CCNG2, GPR107, TIGD7, SHISA4, MCOLN3, RUBCN, DERL1, NUPR1, NGRN, IL6, AHNAK2, CHODL, BCAR3, RGS6, SRGAP2C, MNT, OBSCN, CHORDC1, CTSD, SCAMP3, NCDN, PFKFB2, RNF187,
MAGED2, OR2L3, ATP6AP1, TSSK3, DENND1A, PIGU, FCHSD1, ACHE, USP54, FRAT1, NEO1, TP53INP2, CCDC183, ZFP41, MKNK2, TRIM56, SNX9, CLN3, TAF7, MXI1, ORAI2, PHC1, IFT70B, CRB2, VWA5A,
C11orf21, CLCN6, CFAP73, TMPRSS2, PSENEN, TCF20, KLC4, CDHR1, USP22, MAPK10, DSCAM, SLC35A2, SNX16, RASA4, ATF4, MED9, SYCP2, CPEB3, PI4K2A, BLOC1S4, REEP6, TMEM47, PCYOX1, SPRED2, SLC38A1,
INPP5F, MID1IP1, UBAC2, CYB561, ACD, EMID1, LENG8, VGF, SRGAP1, TBC1D15, SACK1H, SMIM29, ITPKC, PPP1R15A, MON1B, LYSET, MBTD1, GLIPR1L2, VEGFB, ZNF487, GPANK1, HCN3, SLC2A3, ZRANB1, FABP3,
FLRT3, RAB22A, TMED10, SPNS2, OLFML2A, CFAP36, WDR48, PHLDB3, JAK2, ITM2B, CLDN12, SERINC1, SLC1A1, ING4, ITPRIP, KANK4, FILIP1, AKAP13, LONRF1, MAP2K7, SLC9A9, SCPEP1, IL2, SCGB1D1, SLC12A6,
LZTS3, IGSF1, C16orf54, GIGYF1, CYBRD1, DNAJB2, TCP11L2, DUSP4, HEY1, C5orf15, URI1, NBPF11, ARMCX3, KPNA5, TLCD1, KLHL21, INO80B, APBA3, FAM114A1, NUTM2D, RAB31, MINDY3, COX7A2L, PRKAR2B, LAPTM4A,
UBXN6, PPP1R11, MTFR1, JARID2, ESCO1, ETV1, SRGAP2B, COPG1, SETX, CAMTA2, BTN3A1, TMED9, SNTB1, EGFL7, CNOT10, APOL1, MMP27, IGDCC3, AGBL5, PCDHGA4, AMFR, PWWP2B, PSEN1, CYSRT1, FEM1C,
LRP6, RPP25, ARRDC2, CADPS, SIAH2, SPIRE1, ZNF777, CDC26, DDIT4L, CYP51A1, WASHC2C, ARPC1B, TRAF3, GLTPD2, SEPTIN12, ZNF217, MAP1LC3A, KRT34, RNASEK, NAGK, TECPR2, EFHD1, TPT1, TBCEL, IDI1,
ERO1A, ZNFX1, EXD2, KLF11, TRMT112, HECA, PNPLA2, ZNF740, PHTF1, KBTBD7, ORMDL3, ADIPOR2, TGIF1, BCL10, KIF1A, POLD4, CD55, CHPF, RRAGD, FTH1, DUSP16, GAREM1, SPMIP4, OTUD7B, CTSA,
CELSR3, TMEM54, AIFM2, TRIM62, SC5D, TMEM184C, ZER1, TPRG1L, DDIT4, TMEM131, ATP1A2, TAX1BP1, RASSF10, LTAP1, ZSWIM8, GPR153, CXXC1, TNFAIP3, RGS16, WFDC11, ANO10, AVPI1, RELL1, UBC, KIAA0513,
UAP1L1, PCDHGA2, SLC67A2, DHX32, NAMPT, SAT2, ARRB1, NSUN4, TAPBP, ITM2C, SACK1G, TRIM41, IGFBP5, AHR, SOS2, TRIM38, TANC2, DNAJB9, ARHGAP9, NR1D1, FICD, TLR4, TMEM260, PDP2, ZNF394,
FAM43A, FAM8A1, TP53INP1, SOCS1, CTSK, ATP6AP2, CSRP1, FYRD1, ULK1, DHX34, PRR15, SYT14, SLC15A4, BDKRB1, ZNF471, HMGCS1, LARP6, SNX30, GNPDA1, USP6NL, PLEKHF1, LONP1, TSC22D3, CC2D2A, TMEM41B,
PRDX5, ZNF213, GDNF, SLC36A1, COPA, KLF3, LENG9, HSDL1, SFTPA2, PTPRE, IQCE, SALL1, SMPD2, ZNF524, MAFF, USP36, SH3TC1, PPIC, KHNYN, PTPRK, BSDC1, ZCCHC24, CDK20, TMEM214, UNC50,
RETREG2, SHROOM2, NFIX, FMNL3, RABAC1, PROB1, ZBED3, JOSD1, ZNF318, CEP126, C9orf72, MLC1, ZNF165, FOXL1, MTURN, ARLN, GNS, STAT2, SMIM38, DHRS7, FOXO4, LCN2, WDR37, ZBTB22, TOM1,
GOLGA6L7, CAB39L, PLPP3, SZT2, ECH1, FAM219B, FAM174A, MAPK8IP2, DCTN1, ZFYVE9, FYN, PPM1M, BBC3, VAT1, OTUD1, ULK3, GOLGA2, SLC45A4, TACC2, SLC41A2, DUSP10, CHAC1, N4BP1, ERN1, SLC39A5,
AP5S1, TMUB2, ZNF526, CES2, ACVR2B, UMAD1, IFNGR1, HS1BP3, CXCL8, ZDHHC5, SCARB2, BEX2, RAPGEF3, SMIM3, KIF13B, SERF2, TRAFD1, SPOP, CLCN7, NFKB2, HSD17B14, ENTPD4, NATD1, ATP6V0D2, ARAP1,
YPEL5, KDSR, ZMYND15, ZMYND8, YPEL3, TRIB3, C8orf82, SLC39A4, IGSF22, YIPF3, CLN5, AKR1A1, FBXO2, BCL6, TENM4, SEC22A, TIMM10B, IGSF10, OR51E2, ARID1B, SRD5A3, PLEKHH2, TRIM2, GLRX, C1orf56,
SH3BP5L, HERPUD1, RHBDD3, CHMP1B, DIRAS3, STX3, BRSK1, SORCS1, FKBP2, UBE2Z, ZNF774, TMEM63A, SKIC2, DLL3, DNAAF9, MARVELD1, DUSP6, VGLL4, MOB3A, RFFL, SNAI3, PLEKHB2, BCL11B, B9D1, CYB561D2,
SLC37A1, HES6, SH2D3C, TAMALIN, RUNDC1, AP1AR, HBP1, CREBRF, MPZL1, TULP1, GPR157, SPPL3, ARL8A, IFT70A, ZNF652, STAT5A, IQCK, IL1A, SPATA24, TRPM7, TBPL2, FYCO1, PLEKHB1, TMEM156, MBOAT7,
ZNF565, SLC17A5, EME2, ZMAT3, STARD4, MANBA, SCAMP1, RELB, RIMS3, PHOSPHO1, GID4, COMMD5, HSF4, PATL1, ATG16L2, LRP10, SLC35B2, ZFPL1, IGFL4, RBCK1, CTNS, WLS, PCNX2, TP53RK, ATG13,
EPB41, NR2E3, SLC33A1, ZFYVE27, TBC1D20, UBA7, PLEKHH3, SLC9A1, TMEM86B, SSR4, KANSL1, STX5, SPNS1, TPBG, SERINC3, JUND, PNMA2, ARHGAP4, GLMP, SMPDL3A, CORIN, TBC1D19, HELT, GPR158

Gene list: GSE111247 14 V 3 TEMOZOLOMIDE HUMAN
Study: GSE111247
